Set: CRCGN017_MCF10A.WT.HP_24H:A06
Species: Homo sapiens
Database: Harmonizome dataset Carcinogenome Chemical Perturbation Carcinogenicity Signatures
Description: DMSO perturbation at 24 h in MCF10A.WT.HP (Carcinogenome)
Set type: small molecule perturbation
Association: gene-small molecule perturbation associations by differential expression of gene following small molecule perturbation
Measurement: gene expression by L1000 assay

Increased expression (15):
- MAMLD1 (mastermind like domain containing 1)
- CASP2 (caspase 2)
- DHRS2 (dehydrogenase/reductase 2)
- TIAM1 (TIAM Rac1 associated GEF 1)
- ACAA1 (acetyl-CoA acyltransferase 1)
- SNAP25 (synaptosome associated protein 25)
- FBXO7 (F-box protein 7)
- RTN2 (reticulon 2)
- RAB21 (RAB21, member RAS oncogene family)
- MYLK (myosin light chain kinase)
- MTA2 (metastasis associated 1 family member 2)
- MAP7 (microtubule associated protein 7)
- KLHL21 (kelch like family member 21)
- ABHD4 (abhydrolase domain containing 4, N-acyl phospholipase B)
- CCDC92 (coiled-coil domain containing 92)

Decreased expression (16):
- GDF15 (growth differentiation factor 15)
- TM9SF3 (transmembrane 9 superfamily member 3)
- KIF14 (kinesin family member 14)
- MSMO1 (methylsterol monooxygenase 1)
- PUF60 (poly(U) binding splicing factor 60)
- DHRS7 (dehydrogenase/reductase 7)
- HMGCR (3-hydroxy-3-methylglutaryl-CoA reductase)
- PHKA1 (phosphorylase kinase regulatory subunit alpha 1)
- PRPF4 (pre-mRNA splicing tri-snRNP complex factor PRPF4)
- HMGCS1 (3-hydroxy-3-methylglutaryl-CoA synthase 1)
- SLC35A1 (solute carrier family 35 member A1)
- PFN1 (profilin 1)
- TARBP1 (tRNA guanosine 2 -O-methyltransferase TARBP1)
- TM9SF2 (transmembrane 9 superfamily member 2)
- COXFA4L2 (cytochrome c oxidase hypoxia associated subunit FA4L2)
- PPP2R5E (protein phosphatase 2 regulatory subunit B'epsilon)
